# bicuculline-4397

Organism: Homo sapiens
Source: Harmonizome dataset CMAP Signatures of Differentially Expressed Genes for Small Molecules
Set type: small molecule perturbation
Association: gene-small molecule associations by differential expression of gene following small molecule perturbation
Measurement: gene expression by microarray

Increased expression (100):
- ALAS2 (5'-aminolevulinate synthase 2)
- ALDH2 (aldehyde dehydrogenase 2 family member)
- AMN (amnion associated transmembrane protein)
- AP3B2 (adaptor related protein complex 3 subunit beta 2)
- ARL4D (ARF like GTPase 4D)
- ASIC1 (acid sensing ion channel subunit 1)
- BUD31 (BUD31 spliceosome associated protein)
- CACNA2D1 (calcium voltage-gated channel auxiliary subunit alpha2delta 1)
- CALD1 (caldesmon 1)
- CCL22 (C-C motif chemokine ligand 22)
- CD209 (CD209 molecule)
- CD4 (CD4 molecule)
- CEBPD (CCAAT enhancer binding protein delta)
- CELF2 (CUGBP Elav-like family member 2)
- CHST1 (carbohydrate sulfotransferase 1)
- CLDN17 (claudin 17)
- COL4A2 (collagen type IV alpha 2 chain)
- CREBBP (CREB binding lysine acetyltransferase)
- CXCL8 (C-X-C motif chemokine ligand 8)
- DLK1 (delta like non-canonical Notch ligand 1)
- DRD2 (dopamine receptor D2)
- ERC1 (ELKS/RAB6-interacting/CAST family member 1)
- ETV5 (ETS variant transcription factor 5)
- ETV7 (ETS variant transcription factor 7)
- FEZ2 (fasciculation and elongation protein zeta 2)
- FGF2 (fibroblast growth factor 2)
- FGR (FGR proto-oncogene, Src family tyrosine kinase)
- FRMD1 (FERM domain containing 1)
- GAD1 (glutamate decarboxylase 1)
- GRIK1 (glutamate ionotropic receptor kainate type subunit 1)
- GSAP (gamma-secretase activating protein)
- HAS2 (hyaluronan synthase 2)
- HCRT (hypocretin neuropeptide precursor)
- HEY2 (hes related family bHLH transcription factor with YRPW motif 2)
- HLA-DMB (major histocompatibility complex, class II, DM beta)
- HLA-DOA (major histocompatibility complex, class II, DO alpha)
- IHH (Indian hedgehog signaling molecule)
- IL12RB2 (interleukin 12 receptor subunit beta 2)
- ITM2C (integral membrane protein 2C)
- KANK1 (KN motif and ankyrin repeat domains 1)
- KANSL3 (KAT8 regulatory NSL complex subunit 3)
- KCNJ8 (potassium inwardly rectifying channel subfamily J member 8)
- KIAA0485
- LAT2 (linker for activation of T cells family member 2)
- MDFI (MyoD family inhibitor)
- MEF2D (myocyte enhancer factor 2D)
- MUC3B (mucin 3B, cell surface associated)
- N4BP2L1 (NEDD4 binding protein 2 like 1)
- NCKIPSD (NCK interacting protein with SH3 domain)
- NCR3 (natural cytotoxicity triggering receptor 3)
- NDUFAF5 (NADH:ubiquinone oxidoreductase complex assembly factor 5)
- NIPAL3 (NIPA like domain containing 3)
- NPFFR1 (neuropeptide FF receptor 1)
- NPR1 (natriuretic peptide receptor 1)
- NPTX2 (neuronal pentraxin 2)
- NPY2R (neuropeptide Y receptor Y2)
- NUDT7 (nudix hydrolase 7)
- OLFM1 (olfactomedin 1)
- ONECUT1 (one cut homeobox 1)
- OPRL1 (opioid related nociceptin receptor 1)
- PAX8 (paired box 8)
- PEG10 (paternally expressed 10)
- PIGR (polymeric immunoglobulin receptor)
- PIP (prolactin induced protein)
- PLAC4 (placenta associated 4)
- PLCH1 (phospholipase C eta 1)
- PLLP (plasmolipin)
- PLSCR4 (phospholipid scramblase 4)
- POF1B (POF1B actin binding protein)
- PPARD (peroxisome proliferator activated receptor delta)
- PPIL2 (peptidylprolyl isomerase like 2)
- PPP2R5B (protein phosphatase 2 regulatory subunit B'beta)
- PRB3 (proline rich protein BstNI subfamily 3)
- PRKACA (protein kinase cAMP-activated catalytic subunit alpha)
- RAB6A (RAB6A, member RAS oncogene family)
- RAC2 (Rac family small GTPase 2)
- RPL35A (ribosomal protein L35a)
- S100A8 (S100 calcium binding protein A8)
- SAYSD1 (SAYSVFN motif domain containing 1)
- SERPINA7 (serpin family A member 7)
- SLC2A5 (solute carrier family 2 member 5)
- SLC5A1 (solute carrier family 5 member 1)
- SLCO2B1 (solute carrier organic anion transporter family member 2B1)
- SNX13 (sorting nexin 13)
- SOCS7 (suppressor of cytokine signaling 7)
- STRN3 (striatin 3)
- TGM2 (transglutaminase 2)
- TNFRSF25 (TNF receptor superfamily member 25)
- TNN (tenascin N)
- TRIM10 (tripartite motif containing 10)
- TRPM3 (transient receptor potential cation channel subfamily M member 3)
- UGT2B15 (UDP glucuronosyltransferase family 2 member B15)
- ULBP1 (UL16 binding protein 1)
- VPS9D1 (VPS9 domain containing 1)
- WNT16 (Wnt family member 16)
- WSCD1 (WSC domain sialate O sulfotransferase 1)
- ZFP64 (ZFP64 zinc finger protein)
- ZIM2 (zinc finger imprinted 2)
- ZNF507 (zinc finger protein 507)
- ZNF646 (zinc finger protein 646)

Decreased expression (97):
ABCA7, ABL2, ACTG2, ADAP2, AFAP1, ARHGEF1, B3GALT4, BPGM, C14orf93, CBL, CCDC186, CCNO, CD3D, CNNM1, CPNE7, CPSF7, CRIP1, CRYGC, CUEDC1, CUZD1, DGKQ, DIXDC1, EGFL7, ETAA1, FBXL7,
FLT4, GCNT2, GTF2A1, H1-3, HDAC11, HERC5, HOXA4, HSD17B14, IFI27, IFIT1, IFT54, IRF9, KPNA5, LHX6, LMNB1, LTBP2, MAGEF1, MAP3K20, MBNL3, MTCP1, NDRG1, NECAP2, NIPAL2, NPY1R, OSMR,
PARP12, PCDHB3, PDK1, PDPR, POLM, POMT2, PP14571, PRICKLE3, PRODH, PRR4, PTPN14, RGS2, RHBDD3, RHOBTB2, RIGI, RNPEPL1, S100A4, SCRN3, SEC14L2, SEMA4D, SERPINA5, SH2B3, SLC22A14, SLC52A1, SLC67A1-AS,
SLC9A5, SPRR2B, SREK1IP1, TAS2R10, TMEM209, TNFRSF11A, TRAPPC14, TRDMT1, UPP1, USP27X, VIM, VIPR1, YY2, ZBTB6, ZCWPW1, ZNF211, ZNF286A, ZNF428, ZNF552, ZNF623, ZNF696, ZNF816
